venetoclax_HepG2/C3A
Homo sapiens, Harmonizome dataset Tahoe Therapeutics Tahoe 100M Perturbation Atlas

venetoclax perturbation in HepG2/C3A cell line (Tahoe Therapeutics)

Set type: drug perturbation
Association: gene-drug perturbation associations by differential expression of gene following drug perturbation
Measurement: gene expression by RNA-seq

Increased expression (100):
- ERRFI1 (ERBB receptor feedback inhibitor 1)
- PLCB1 (phospholipase C beta 1)
- DSPP (dentin sialophosphoprotein)
- AKAP12 (A-kinase anchoring protein 12)
- PLOD2 (procollagen-lysine,2-oxoglutarate 5-dioxygenase 2)
- SVIL (supervillin)
- SAMD4A (sterile alpha motif domain containing 4A)
- ITGA2 (integrin subunit alpha 2)
- FN1 (fibronectin 1)
- DST (dystonin)
- SPTBN1 (spectrin beta, non-erythrocytic 1)
- HSP90AB1 (heat shock protein 90 alpha family class B member 1)
- HIVEP2 (HIVEP zinc finger 2)
- EHBP1 (EH domain binding protein 1)
- GPC6 (glypican 6)
- ASPH (aspartate beta-hydroxylase)
- ENO1 (enolase 1)
- FNDC3B (fibronectin type III domain containing 3B)
- EXT1 (exostosin glycosyltransferase 1)
- DCBLD2 (discoidin, CUB and LCCL domain containing 2)
- RALGAPA2 (Ral GTPase activating protein catalytic subunit alpha 2)
- DOCK4 (dedicator of cytokinesis 4)
- TRIO (trio Rho guanine nucleotide exchange factor)
- IGFBP1 (insulin like growth factor binding protein 1)
- CRIM1 (cysteine rich transmembrane BMP regulator 1)
- GBE1 (1,4-alpha-glucan branching enzyme 1)
- PAWR (pro-apoptotic WT1 regulator)
- MAML2 (mastermind like transcriptional coactivator 2)
- ATXN1 (ataxin 1)
- ELL2 (elongation factor for RNA polymerase II 2)
- PDLIM5 (PDZ and LIM domain 5)
- FAM107B (family with sequence similarity 107 member B)
- IGF2BP2 (insulin like growth factor 2 mRNA binding protein 2)
- MBNL2 (muscleblind like splicing regulator 2)
- FOXP1 (forkhead box P1)
- RERE (arginine-glutamic acid dipeptide repeats)
- JMJD1C (jumonji domain containing 1C)
- ITGB1 (integrin subunit beta 1)
- ITGAV (integrin subunit alpha V)
- AFDN (afadin, adherens junction formation factor)
- CCL20 (C-C motif chemokine ligand 20)
- PEG3 (paternally expressed 3)
- MBNL1 (muscleblind like splicing regulator 1)
- SLC38A2 (solute carrier family 38 member 2)
- FRMD5 (FERM domain containing 5)
- NEDD9 (neural precursor cell expressed, developmentally down-regulated 9)
- FAT1 (FAT atypical cadherin 1)
- AHR (aryl hydrocarbon receptor)
- SESTD1 (SEC14 and spectrin domain containing 1)
- LCOR (ligand dependent nuclear receptor corepressor)
- MACF1 (microtubule actin crosslinking factor 1)
- SPATS2L (spermatogenesis associated serine rich 2 like)
- KYNU (kynureninase)
- RASA2 (RAS p21 protein activator 2)
- MAGI2 (membrane associated guanylate kinase, WW and PDZ domain containing 2)
- PSME4 (proteasome activator subunit 4)
- ATP1B1 (ATPase Na+/K+ transporting subunit beta 1)
- AFF1 (ALF transcription elongation factor 1)
- PHF3 (PHD finger protein 3)
- CRY1 (cryptochrome circadian regulator 1)
- APLP2 (amyloid beta precursor like protein 2)
- ANO6 (anoctamin 6)
- DSTN (destrin, actin depolymerizing factor)
- CEMIP2 (cell migration inducing hyaluronidase 2)
- VMP1 (vacuole membrane protein 1)
- SRGAP1 (SLIT-ROBO Rho GTPase activating protein 1)
- ZBTB20 (zinc finger and BTB domain containing 20)
- STAU1 (staufen double-stranded RNA binding protein 1)
- ZNF644 (zinc finger protein 644)
- KIAA1217 (KIAA1217)
- TXNRD1 (thioredoxin reductase 1)
- SORL1 (sortilin related receptor 1)
- DSCAM (DS cell adhesion molecule)
- PTTG1IP (PTTG1 interacting protein)
- CADM1 (cell adhesion molecule 1)
- HSP90B1 (heat shock protein 90 beta family member 1)
- GK (glycerol kinase)
- NEDD4L (NEDD4 like E3 ubiquitin protein ligase)
- FMNL2 (formin like 2)
- WWC2 (WW and C2 domain containing 2)
- MAP4K4 (mitogen-activated protein kinase kinase kinase kinase 4)
- ARIH1 (ariadne RBR E3 ubiquitin protein ligase 1)
- LRRTM4 (leucine rich repeat transmembrane neuronal 4)
- DENND4A (DENN domain containing 4A)
- SMAD3 (SMAD family member 3)
- GRB10 (growth factor receptor bound protein 10)
- CPE (carboxypeptidase E)
- CTNNA1 (catenin alpha 1)
- ROBO1 (roundabout guidance receptor 1)
- ROCK2 (Rho associated coiled-coil containing protein kinase 2)
- USP47 (ubiquitin specific peptidase 47)
- BIRC6 (baculoviral IAP repeat containing 6)
- KDM3A (lysine demethylase 3A)
- TBC1D8 (TBC1 domain family member 8)
- STK17A (serine/threonine kinase 17a)
- RAI14 (retinoic acid induced 14)
- AKAP13 (A-kinase anchoring protein 13)
- ARHGAP21 (Rho GTPase activating protein 21)
- NFAT5 (nuclear factor of activated T cells 5)
- SYNE1 (spectrin repeat containing nuclear envelope protein 1)

Decreased expression (100):
- IGF2 (insulin like growth factor 2)
- SERPINA1 (serpin family A member 1)
- C3 (complement C3)
- FTL (ferritin light chain)
- SCD (stearoyl-CoA desaturase)
- RPL35A (ribosomal protein L35a)
- RPL37A (ribosomal protein L37a)
- RPS12 (ribosomal protein S12)
- RPS6 (ribosomal protein S6)
- APOA2 (apolipoprotein A2)
- CFB (complement factor B)
- RPS19 (ribosomal protein S19)
- RPS8 (ribosomal protein S8)
- RPLP2 (ribosomal protein lateral stalk subunit P2)
- RPS27A (ribosomal protein S27a)
- GAPDH (glyceraldehyde-3-phosphate dehydrogenase)
- PTMA (prothymosin alpha)
- SERPINA3 (serpin family A member 3)
- RPL23 (ribosomal protein L23)
- RPL12 (ribosomal protein L12)
- RPL31 (ribosomal protein L31)
- RPL36 (ribosomal protein L36)
- RPS3 (ribosomal protein S3)
- RPL9 (ribosomal protein L9)
- TPT1 (tumor protein, translationally-controlled 1)
- APOE (apolipoprotein E)
- RPL11 (ribosomal protein L11)
- APOA1 (apolipoprotein A1)
- RPS29 (ribosomal protein S29)
- RPL26 (ribosomal protein L26)
- RPLP1 (ribosomal protein lateral stalk subunit P1)
- HMGA1 (high mobility group AT-hook 1)
- LRMDA (leucine rich melanocyte differentiation associated)
- RPS13 (ribosomal protein S13)
- PABPC1 (poly(A) binding protein cytoplasmic 1)
- RPL34 (ribosomal protein L34)
- B2M (beta-2-microglobulin)
- EEF2 (eukaryotic translation elongation factor 2)
- RPL27 (ribosomal protein L27)
- DDIT4 (DNA damage inducible transcript 4)
- RPL38 (ribosomal protein L38)
- RPL19 (ribosomal protein L19)
- RPS24 (ribosomal protein S24)
- IFI6 (interferon alpha inducible protein 6)
- RPS23 (ribosomal protein S23)
- HLA-A (major histocompatibility complex, class I, A)
- RPL37 (ribosomal protein L37)
- RPS10 (ribosomal protein S10)
- TIMP1 (TIMP metallopeptidase inhibitor 1)
- RPS21 (ribosomal protein S21)
- LCN2 (lipocalin 2)
- P4HB (prolyl 4-hydroxylase subunit beta)
- IL32 (interleukin 32)
- RPL5 (ribosomal protein L5)
- RPS17 (ribosomal protein S17)
- RPL28 (ribosomal protein L28)
- HLA-B (major histocompatibility complex, class I, B)
- RPS14 (ribosomal protein S14)
- APOC1 (apolipoprotein C1)
- WSB1 (WD repeat and SOCS box containing 1)
- GNAS (GNAS complex locus)
- EIF5B (eukaryotic translation initiation factor 5B)
- RPL36A (ribosomal protein L36a)
- UQCRB (ubiquinol-cytochrome c reductase binding protein)
- RPL7A (ribosomal protein L7a)
- ANGPTL8 (angiopoietin like 8)
- S100A9 (S100 calcium binding protein A9)
- PKM (pyruvate kinase M1/2)
- ANXA4 (annexin A4)
- RPL30 (ribosomal protein L30)
- RPS25 (ribosomal protein S25)
- RCAN1 (regulator of calcineurin 1)
- RPL35 (ribosomal protein L35)
- RPS5 (ribosomal protein S5)
- APOC3 (apolipoprotein C3)
- ESF1 (ESF1 nucleolar pre-rRNA processing protein)
- ACTG1 (actin gamma 1)
- RPS27 (ribosomal protein S27)
- RPL17-C18orf32 (RPL17-C18orf32 readthrough)
- RACK1 (receptor for activated C kinase 1)
- RBCK1 (RANBP2-type and C3HC4-type zinc finger containing 1)
- EEF1D (eukaryotic translation elongation factor 1 delta)
- TMSB10 (thymosin beta 10)
- RPL10A (ribosomal protein L10a)
- FBXO17 (F-box protein 17)
- FABP1 (fatty acid binding protein 1)
- ENO2 (enolase 2)
- HSPA9 (heat shock protein family A (Hsp70) member 9)
- NDRG1 (N-myc downstream regulated 1)
- VDAC1 (voltage dependent anion channel 1)
- ARID3A (AT-rich interaction domain 3A)
- RPL13A (ribosomal protein L13a)
- RPS11 (ribosomal protein S11)
- ICAM1 (intercellular adhesion molecule 1)
- MT2A (metallothionein 2A)
- RPL27A (ribosomal protein L27a)
- COX4I1 (cytochrome c oxidase subunit 4I1)
- UBE2D2 (ubiquitin conjugating enzyme E2 D2)
- CTSD (cathepsin D)
- HELZ2 (helicase with zinc finger 2)
